Organism: Homo sapiens
Source: Enrichr library LINCS L1000 Chem Pert Consensus Sigs
Set type: genes differentially expressed after treatment with a drug or compound
Resource: https://maayanlab.cloud/sigcom-lincs/#/Download

Up-regulated or higher (246):
PIMREG, GRB14, GLUL, ERVMER34-1, SNX10, SORD, F13A1, CPM, CENPX, SORBS3, DEFB1, RGCC, CXCL5, GPM6B, MTRR, SLC2A5, ABLIM3, PBLD, MT1M, TACSTD2, EIF4G1, PELI1, SMARCD2, KRT7, KCNJ16,
PDLIM1, LPCAT1, CAMK2N1, VDAC1, CD40, TP53I3, NPTX2, INPP5A, S100A2, VAMP8, TMEM45A, SERPINB6, TMEM176B, CRYAB, SCEL, TNIP1, SLC39A8, MYL9, SELENOW, DLAT, PLCL1, CHST15, HSPG2, RHOB, GALNT14,
BHMT, IRS2, S100A9, ZFP36, SIK1, AHNAK2, PPL, MUC1, YBX3, AREG, CLEC11A, CLTB, SLPI, RRP12, PRKCD, EGLN3, KLF9, TMT1A, CSRP2, NPR3, NNMT, ALDH1A3, ACAT1, PCSK6, PDK4,
MRPS7, MT1F, HACD2, MYCN, HSPA12A, GBA3, FPR1, S100A8, NOL3, TF, AQP3, ZBTB16, CD163, BIK, IL1RAP, NUP85, PSTPIP2, GATM, CDA, SLC31A2, UMOD, PEX11A, CPS1, ARMC8, SGK1,
CD14, KLK6, RNF167, NFKBIA, P4HA2, ALDH9A1, ESRP2, F3, FKBP5, PDZK1IP1, SHMT1, OSBPL1A, ALDOB, VAMP5, FBXO11, SLC1A1, TBC1D16, PGAM1, CIB1, ANGPTL4, SFPQ, SH3TC1, SLC6A3, PFKFB3, PFAS,
AOX1, METRN, NCOA4, PDZD2, SYNCRIP, CNDP2, FABP7, MAOA, JPT1, C3, PMEPA1, NACC2, RPS6KA2, DUSP1, MCL1, KLK11, ECHDC3, FXYD2, RRP1B, ARHGDIB, PIEZO1, SH3GL3, HSD11B1, NAT1, KMO,
TRIP13, S100P, PCDH9, SLC3A1, TMEM204, FSTL3, MRPS2, CLUH, CAV1, PLTP, CLDN10, EPN2, APRT, MT1HL1, DCXR, PCCB, IVNS1ABP, MAOB, HIP1R, PPP2R1B, CP, IPO13, SLC4A4, SLC35F2, CDH16,
KLF6, GADD45B, HOXC6, RDX, S100A7, ADA, PER2, JPT2, FAM168A, ENO1, CIT, UBA1, VCAN, FERMT2, NDRG1, FGF1, HMGB3, TXNIP, KCNK3, MFAP3L, VSIG4, MT1E, ORM1, MTHFD1, ABLIM1,
INSR, SERPINA1, MAP3K6, MT1H, THY1, CDC20, FAM149A, VWA1, IDH2, CDR2L, MGLL, PDZK1, GINS2, SYNGR2, CALB1, RASSF4, CLDN1, PER1, ASS1, MT1X, ALDH1L1, TCN1, CCP110, FAM107A, CCL18,
MYBL2, SCNN1A, MME, BHMT2, TTLL12, ALCAM, TUBB4B, NDUFS2, STAG3, TSC22D3, PLLP, WASHC4, CEBPD, TPPP3, AKR7A2, PEBP1, ACSL1, STOM, RAB25, TUBB3, EFNA1

Down-regulated or lower (245):
MUC13, ASNS, UCHL1, STX1A, SCGB2A1, SATB2, VAMP1, FOSL1, PSAT1, CKS2, CLCN3, BTG3, INSIG1, APOBEC3B, MBP, RPS6KA3, SYNJ2, STX3, FN1, ADAMDEC1, CXCL11, MICAL2, LUM, CCL5, KDM3A,
NMI, LY96, DUSP5, CTSK, HMGA1, TGFBR3, ELF3, NT5E, GPX2, SFRP4, RGS4, MX1, STK17A, IFI27, IFI44, AP1S2, HERPUD1, PHLDA1, JCHAIN, ENPP1, CST7, MYBL1, KCNE4, ADD3, TPK1,
SERPINE2, SST, MATN2, GNG12, CCNG2, DNAJA3, ID4, CDH11, KLF5, CNN3, LAMP3, SPRED2, PSMB9, SMAD3, LGR5, SRGN, PGGHG, RNF6, TAC1, HSPA13, KIF5B, PSPH, AMIGO2, TLR4, LGALS4,
SLC26A3, PLXNC1, LARP6, APOBEC3G, PIP5K1B, AUTS2, HPGD, CEACAM1, NTRK2, RBBP8, SPRY2, SP100, FTL, GATA6, COL6A3, GGH, MDK, AKR1C2, MMP12, PTGS2, VIM, RSAD2, BAMBI, PTN, CEACAM5,
CST3, SUZ12, MXRA7, TDP2, DDIT3, TGIF1, NUPR1, CD44, STC2, CD74, HSPH1, VCAM1, VEGFC, USP18, CYP51A1, UGDH, GEM, DLK1, OAS1, SLC20A1, IFIT1, LGALS1, CXCL10, EIF2S2, RAB32,
HEPH, PLAT, NCALD, GLIPR1, PDGFRL, DNASE1L3, MEP1A, AKR1C1, IFI6, CYP3A5, PARP12, WIF1, PHGDH, RAP1GAP, PNMA8A, CD58, IL11, LRP10, ARL4C, CEACAM7, FGFR1, G3BP1, RND3, FLOT1, AKR1C3,
NR2F1, CDH17, TENT5A, DOCK10, LGALS3, LYPD1, SERTAD2, NRIP3, ATP6V1C1, IL20RA, PLPP3, PTX3, HMGCR, LRRC17, FOXG1, COL1A2, HERC5, MBNL2, GMPR, TM4SF1, PRSS3, DDX60, BTN3A3, HERC6, CEBPG,
GPNMB, CLU, CCL2, GRN, GULP1, SUPV3L1, EXT1, TRIP6, PSMB8, XAF1, IFRD1, GCLM, JUN, RAB29, TDRD12, HMOX1, UFM1, SLC7A11, CREB1, NEU1, SERPINI1, EPHA2, CPB1, CHAC1, RBP1,
SQSTM1, MYL6B, IL6, TXNRD1, AHI1, TRIB2, GCH1, CLDN4, HLA-C, TMEM158, PMP22, PDGFD, DENND1B, ABL1, PHLDA2, CHMP5, POSTN, LIF, DCLK1, CEMIP, LEF1, IFIT3, ACAT2, HSPA1A, CLDN3,
LXN, FABP4, MSMO1, BASP1, SOX9, XK, COLEC12, DUSP4, ANXA2, FZD10, IER3, IFI44L, GDF15, CAPG, VEGFA, HLA-B, FABP1, CCN3, DOK5, LYZ

Gene set: Betamethasone
